Organism: Homo sapiens
Source: Harmonizome dataset LINCS L1000 CMAP CRISPR Knockout Consensus Signatures
Set type: gene perturbation
Association: gene-gene associations by differential expression of gene A following perturbation of gene B
Measurement: gene expression by L1000 assay

Increased expression (249):
EIF1AY, RPS4Y1, SPRED2, KDM5D, TMEM158, CD320, TIMM22, VEGFA, PTK2, EFNB2, AKR7A2, CHI3L1, MAP7, MMP12, LGR5, CXCL9, TPSAB1, TRIB2, DDX3Y, CDC20, MET, CPA3, SIRT3, JCHAIN, GET1,
ZBTB18, EPHX2, LPAR1, NTS, REG3A, MYB, TLK2, UBB, REG1A, CHN2, AKR7A3, COMP, JPT2, ELN, ENPP2, GCLC, IDO1, ELOVL5, XCL1, ZDHHC6, TNC, SLC47A1, DDAH1, ATP8A1, THAP12,
PAK1, GNA11, EPS8, REG1B, NPY, MMP1, PRPF4, H2AX, HBD, ABCC4, CTBP2, ADCY1, NEO1, CD2, CD8A, CNN3, PTP4A2, CHKB, HPGD, NUP107, MBD1, TMEM106C, DEFA6, CXCL13, TGFB3,
RRS1, SPRY2, ALDH3A2, MCM6, SFN, HLA-DQA1, NPR3, GPR88, IGFBP5, TBX3, CD48, SMTN, MXRA7, ITGA7, SRC, CBX1, PLPP3, KCNN2, AUTS2, SUN1, CDH17, TM7SF2, RNF5, DMBT1, CLGN,
AGPAT5, PER2, CCNF, H1-0, FEN1, AKR1B1, LDOC1, CPM, TMEM14A, MYBL1, ACSL5, RNF43, RERE, RSAD1, TGFBI, TUBA1A, LRRC15, SLC37A4, TMEM38B, DUSP2, EML3, NAT1, PIGR, CA11, FAM30A,
CXCL10, CADM1, FCER1A, ALG8, ATP6V1D, CHAC1, DEGS1, NETO2, TBL1X, ITGB3BP, RACGAP1, GNAO1, GLO1, STK26, NBL1, ALDH1A2, NME4, RXRA, POLE2, TK1, ADARB1, PSPH, CD81, CNPY3, DNAAF5,
KDELR2, RPA3, NME3, ITGA8, OLFM4, AGAP1, HMGB3, PDLIM4, ARHGAP22, SH3BP4, MDC1, CD84, MICAL2, ABCC3, MCOLN1, BIN2, TACC1, B4GALT3, AMD1, NCAPD3, IQCE, LMNB2, HBS1L, HCRT, CD38,
PRC1, NUCKS1, CELP, TNFRSF14, TBC1D16, VPREB3, SNRNP25, DHCR7, TGFB1I1, TSKU, PCP4, SERPINI1, MED22, CD1B, MACROH2A2, PRKAR2B, PRUNE1, KCTD14, CIT, HPGDS, FOXA2, CD177, ATP6V0E2, ATP13A3, UAP1,
EPHB2, PLVAP, PLA2G7, CDH4, IRX5, HMGB2, CPB1, MIOS, LIN7C, CXCL11, BTF3P11, RBM14, CD1E, SMYD3, SKP2, NFIC, SELENOF, DEPTOR, HMGB1, MCM5, GCLM, TFF3, IL2RB, DLEU1, DBF4,
VCAM1, SORBS2, RANBP1, ICA1, VIL1, DEAF1, USP9Y, LSM2, THY1, MMP9, PGGHG, PTP4A3, NSL1, DNALI1, CCDC85B, MAD2L1, PHACTR2, AAMDC, SLC29A1, RRM1, MTARC1, PMP22, KCNMA1, ASB13

Decreased expression (249):
STXBP2, S100P, XIC, DHRS2, FABP4, IFI27, MT1X, MT1H, MT2A, MT1HL1, PEG3, MT1F, MGLL, MT1E, KRT23, DEFB1, CDKN1A, TEX10, MT1G, SRPX, IFI16, HOMER1, AKAP12, SLPI, TCIM,
F2RL1, MAGEA3, MCL1, ANXA1, TMEM45A, KLK10, FLRT3, SSBP2, SERPINA5, TFPI, IGF2BP3, THBS2, SGK1, TNNC1, RBMS1, PSCA, LAMA2, FXYD3, ABLIM1, FOLR1, TFAP2C, CLEC2B, SCGB2A2, CYP4B1, ZYX,
CLDN10, NFIB, ALDH1A3, AKR1B10, RIPK2, MAFB, C7, SERPINA3, SCGB2A1, EEF1A2, MSLN, RNASET2, PLLP, HSPB8, L1CAM, SYNGR3, MYO1C, CLTB, TRIM22, DCN, RFTN1, CRYAB, PDZK1IP1, ARHGAP29, CDH3,
MAGEA12, PDZD2, FZD6, PMAIP1, CNTN1, S100A11, EIF5A, ANXA3, SLC6A14, PTCH1, SGCE, S100A12, RASSF2, PLSCR4, LYPD1, KLK8, TGFBR2, SFRP1, ID4, SERPINA1, MMP7, CFI, ELF1, SCNN1A, KCTD12,
VAMP8, WNT5A, BHLHE41, MATN2, FGF13, KRT7, ISG15, EFNA1, CX3CL1, GLOD4, BCL3, UGT2B28, ADGRL2, SERPINB2, LY96, FMO1, GPR137B, CTSC, ALDH7A1, S100A8, ITGA6, STOM, MAP1LC3B, PRNP, ATF3,
AOX1, ADGRG6, LCN2, CANX, PPARG, FEZ1, SLC1A1, EHD3, MVP, CSTA, OPHN1, CYBA, KLK7, VNN1, ECM1, FBLN5, SCAMP1, S100A7, KLK5, AQP3, ERP44, OSBPL11, OXTR, NLGN4X, MAGEA1,
IL32, DDX21, OSMR, TCN1, STK10, AHNAK, UBE2E3, TIMP1, TACSTD2, HSD17B2, GPRC5A, S100A9, SERPINB5, SP110, FN1, CXCL12, PLTP, NCALD, GABRP, SAMD9, SPARC, NFATC3, CCNA1, MPO, WASHC4,
SERPINB7, WIPI1, ABCA8, DMTF1, NOLC1, GPM6B, ROBO1, SST, POLDIP2, DMD, DKK3, ALCAM, MAL, ISG20, HSPA1A, PELI1, ACKR3, LPIN1, SLC30A1, TMEM100, LAMA3, LMO2, SPINK1, PLBD1, THEMIS2,
HIGD2A, IFI44, ADH1B, CLIC5, SERINC5, FILIP1L, BIRC3, YPEL5, KLF2, S100A10, ARHGEF3, AGPS, ATP6V1C1, APOL1, MID1IP1, ELK3, PIK3IP1, FXYD5, ZMAT3, KLK11, CFD, CCL20, NSG1, TMEM243, TNFSF10,
MOAP1, BAALC, BCAS1, TNFAIP3, TSPAN1, MAGED2, CLDN7, GPC3, HYAL1, ALB, CBFB, MX2, CLU, MT1M, PSAP, C5AR1, ARHGAP12, PRKACB, CD163, GSTK1, LOC105375355, CD14, SLC2A10, HK2

Gene list: LSP1
lymphocyte-specific protein 1. This gene encodes an intracellular F-actin binding protein. The protein is expressed in lymphocytes, neutrophils, macrophages, and endothelium and may regulate neutrophil motility, adhesion to fibrinogen matrix proteins, and transendothelial migration. Alternative splicing results in multiple transcript variants encoding different isoforms. [provided by RefSeq, Jul 2008] (NCBI Entrez Gene Database, 4046)
Link: https://ncbi.nlm.nih.gov/gene/4046
